Organism: Homo sapiens
Source: Harmonizome dataset GEO Signatures of Differentially Expressed Genes for Gene Perturbations
Set type: gene perturbation
Association: gene-gene associations by differential expression of gene A following perturbation of gene B
Measurement: gene expression by microarray

Increased expression (236):
VTN, OPTN, CASKIN2, TAS2R16, EPHA3, TPM3, PHKA2, MALT1, MAP4K1, NGFR, TSPAN12, TEAD1, C1RL, HACD1, TLE2, BACE2, LILRA3, NLRP3, ABCC3, RBMS1, RPL10, TRPC5, CABYR, POLR2J, KAT2B,
GYPE, NMI, ACSL4, INVS, LRCH4, SAT1, GNAI1, TNFRSF21, APOBEC1, S100P, ENTREP2, CRISPLD2, FBXO11, C1GALT1, DSP, HSPA4, ARHGEF3, CD4, NUAK1, PPARG, THRA, CAMK2N1, ITGB6, MOSPD3, ANKMY2,
ABCC4, FLJ20712, FERMT2, CGA, MAX, GM2A, PRSS3, FAM13A, TMEM144, RAB15, ZCWPW1, PLS3, ALAS1, SPRR3, TSBP1, FN1, TNFAIP8, UGT8, QPCT, ORAI3, PRKG2, FFAR3, ELAC1, PRODH2, SMAGP,
TMSB15B, LOC100505650, GPSM3, MUC2, CYLC1, SERPINI1, RAB2A, PLBD1, PGM1, OSBPL1A, MEOX1, RB1, TARP, RSAD2, RNF31, RPRD2, RTF1, CCND3, IFNA4, BLNK, BPGM, PPP1R14D, PBX2, L1CAM, RASL11B,
ANKRD6, MGST3, CARTPT, SLC31A2, PI3, PKD2, HDAC1, SWAP70, MTMR11, DSG2, ATG4B, ZMYND8, NFE2L3, CERK, SLC13A4, GPLD1, GALNT1, KCTD12, UBE2O, GOLGA8A, DCHS1, TNNT1, PRG3, SSNA1, SLC12A1,
CDC42EP3, GPR37, LAMC1, CNIH3, SLC34A1, GLRX, KLHL7, NQO1, TSC22D1, P3H2, PTTG2, TRIM58, CAST, CAPN6, TSNAXIP1, IGSF6, TFPI2, ITGA6, RNF10, ALPP, AP1B1, PYGL, SPON2, SULF1, PLP2,
PLA1A, CLINT1, DPT, GRAMD2B, LOC157562, CYB5R1, CLNS1A, HSD3B1, PEG10, USP9Y, FCHSD2, ENC1, CHAC1, BTNL2, EPAS1, COTL1, NPY6RP, GVINP1, BAZ1B, ABCG2, NMU, PLAAT1, EIF4ENIF1, LENEP, GSTT4,
TUBB2A, PTER, PGS1, CREB3L2, GABBR2, RASA1, CD8B, EPHB1, VTCN1, STS, VGLL1, LGALS1, HERC5, SGCE, ENPEP, PTGER4, XYLT1, KRTAP9-9, FABP5, PSMD9, LIMA1, TBK1, KLF6, S100B, ID3,
JAM2, CLDN1, GJA5, OPN3, DECR1, HPGD, TPMT, PHYH, TMX2, ZEB2, CSGALNACT1, PHC3, ECEL1, LRP5, ZNF331, MICAL2, GATB, KHDRBS3, KLHL26, OPRL1, IQGAP1, RUNX1, SV2C, GNLY, PCNX2,
BMP15, ZEB1, POU3F2, SGPP1, IMPA2, DUSP4, GNE, ACP3, KCNJ8, HSD17B11, USP53

Decreased expression (219):
SLC1A1, BAMBI, H3C1, IRS1, GRK2, LRRC37A3, GULP1, PXDN, LYPLA1, ZBTB7C, CTNNAL1, TSPYL5, AK4, SYTL2, MED6, MYLK, WASF3, NKX2-1, EGR3, KIF20B, TPP2, IL10, ANPEP, RHOB, FTO,
SLC6A14, CRYBG1, GFRA1, CPE, PRSS23, A4GNT, LCP1, POLRMT, PPIG, DNAJC17, ABCA12, CSN1S1, SIDT1, NTN1, SDHD, ELAPOR1, TMPRSS3, CCND1, CERNA1, EXOC7, RHOBTB3, CTH, SOX3, SLC39A6, YEATS4,
GP1BA, SCUBE2, SLC7A2, ADAMDEC1, OSR2, INSM1, ASCL1, HSF2BP, SELENBP1, DKK1, RND3, EPN3, SCLY, TM4SF1, PAFAH1B1, MYBL1, SNAPC1, NMD3, SGCG, TBC1D10B, B3GALNT1, RET, SLC7A7, AFF3, PDZK1,
ASS1, MICB, CYBA, IGFBP4, PNPLA3, B3GALT2, CLIC3, LRIG1, MYO1B, S100A14, PTPRK, RXYLT1, TFF3, MLPH, KRTAP1-1, NISCH, CRABP1, SLC19A2, PLEKHH3, DCX, MYO6, KITLG, MSMB, SMAD7, IER3,
RAB11FIP3, ENAH, NHERF1, GSG1, PLK2, TNNT3, SLC38A4, CEACAM21, TAL1, WIPF1, PDCD4, GGA1, CBFA2T3, ABAT, BTN2A1, THUMPD2, CSTA, PRTN3, GJB1, SLCO1A2, INPP5F, CD1D, AREG, TMEM164, TBC1D29P,
ID1, TCN1, PDGFRL, KYNU, RFPL1S, PLXNC1, CCN5, IFITM3, PTCD2, ZNF334, BRS3, IGF2R, CYP4F8, STAP1, NUPR1, FAM149A, IRF4, GTF2A2, PGR, BCAN, HSPB8, KRT19, IFFO1, FCGR1A, KRT35,
GPR183, SLC5A5, BAG3, CHRNA1, RNASE6, PAQR5, ID2, FBXW12, DNAJC12, BHMT, ABI3BP, ALCAM, DTNB, SH3BGRL, CORIN, ELOVL2, FMR1, TFF1, MRPL2, MGP, NTRK1, ZDHHC18, MAFB, HEMK1, CDV3,
CELSR2, INPP4B, RNLS, AGR2, CAPN9, ADIPOR2, ZHX2, NPY1R, NRIP3, RASGRP1, SEMA3C, ZBTB10, CALB2, NRSN2, AUTS2, EGR2, LPGAT1, SLC7A5, ZSCAN12, MAGEC1, SERPINA3, PPP1R3A, BTBD3, MPL, CA12,
OMG, CGGBP1, UCP1, MDK, IRX5, ITGA4, PRKAR2A, VIPR2, PLEKHA1, PSPC1, TBC1D16, ADGRG1, UGT2A3, PMP22, TSPAN3, PCYT1B, IGFBP2, GREB1, TSHR

Set: Raf-1_OE_GDS1925_166_human_Estrogen receptor (ER) alpha positive MCF-7 breast cancer cells
Study: GDS1925
Link: http://www.ncbi.nlm.nih.gov/geo/query/acc.cgi?acc=GDS1925
